Organism: Homo sapiens
Source: CM4AI KOLF21J CRISPRi Gene Perturbation Atlas, Harmonizome

Up-regulated genes (217):
ABCA6, ABCB10, ACKR2, ACKR3, ACKR5, ACTL10, ACY3, ADAD1, ADAM18, AKAIN1, ANKS1B, ARG1, ARHGAP40, ASCL2, ASCL5, ASIC4, ATP6V1E2, B3GNT8, B4GAT1, BDKRB1, BEST1, BMPR1B, BTC, C11orf97, C20orf202,
CA12, CA4, CACNA1D, CATIP, CBY2, CCDC33, CCDC9B, CCL27, CCR3, CD163, CD24, CDSN, CEACAM8, CFAP97D1, CHIC2, CLCA1, CLDN22, CLEC6A, COL9A2, COPZ2, CPA4, CRLF1, CSTB, CSTF2T, CTRC,
CTXND1, CXCR6, CYLC2, CYP3A4, DDX53, DNAJB13, DNAJC5G, DNTT, DSG3, EDAR, EOMES, ERFL, ERVW-1, FAM184A, FAM216B, FGF20, FH, FNDC1, FOXI2, FUT6, FYB1, GARNL3, GCM1, GDA, GGT7,
GIMAP4, GLB1L, GON7, GPRC5A, GRAPL, GRK1, GRXCR2, GUCY2F, HFM1, HLA-DMA, HLX, HORMAD1, HORMAD2, IGFBP1, IL17REL, IL33, IMP4, KEAP1, LCN1, LILRA5, LIPJ, LONRF3, LRG1, LRRC25, LRRC52,
LRRC61, LRRC71, LY6G5C, LY6G6D, LYPD5, LYST, MAGEB2, MAP3K2, MBOAT4, MCM10, MEIG1, MGRN1, MLLT3, MLN, MRPS23, MS4A15, MTNR1A, MYH13, MYH7, NAMPT, NCF1, NLRP5, NOTCH2NLB, NPIPA8, NR1H4,
NT5DC4, NUTM2A, NXPE1, OLIG2, OPN5, OR52A5, OR52E6, OR56B2, PABPC1L2B, PAGE4, PDE7B, PGLYRP3, PGLYRP4, PHF13, PLEKHO2, PNMA6F, POLR3D, PRB1, PRDM5, PRELP, PRPH, PTX3, QRFP, RAB20, RAB39B,
RAB4A, RASIP1, RBM28, RBMXL3, RFPL3, RGS8, RHAG, RHOV, RNF11, RNF151, ROPN1B, RXFP3, S100G, SAMD7, SCGB1A1, SCML4, SDR9C7, SERBP1, SFSWAP, SFTA2, SHISA7, SLC17A1, SLC22A11, SLC25A31, SLC26A1,
SLC2A2, SLC30A4, SLC32A1, SMURF1, SPAG5, SPAM1, SPINK4, SPINT4, SPMIP11, SPNS3, SPOCK2, STK39, STX10, SUPT20HL2, SYTL4, SZRD1, TAS2R19, TBC1D28, TCERG1L, TCN1, TFIP11, TLE6, TMEM202, TMEM35B, TNFRSF19,
TPPP2, TSPO, TSSK4, TTLL2, UCHL1, UPF3B, UPK2, UTP25, WT1, YPEL4, ZMYND15, ZNF154, ZNF239, ZNF585A, ZNF630, ZNF782, ZW10

Silenced gene: TMEM230
